# Z160

Organism: Homo sapiens
Source: Enrichr library LINCS L1000 Chem Pert Consensus Sigs
Set type: genes differentially expressed after treatment with a drug or compound
Resource: https://maayanlab.cloud/sigcom-lincs/#/Download

Up-regulated or higher (246):
ABCC5, ACKR1, ACSL1, ACSL5, ACTG2, ADAM28, ADCY2, ADGRA3, ADIPOQ, AGT, AKAP8L, AKR1C3, ALCAM, ALPL, ANKRD28, ANO1, ANPEP, ANXA10, APOD, AQP1, ARAP2, ASPH, ATAD2, ATP1A2, AZGP1,
BAD, BBOF1, BCAS1, BHLHE41, BIN1, BPHL, C4BPA, CA2, CACNA1A, CAP2, CCDC86, CCNF, CD163, CD36, CD40, CD59, CDC20, CDC45, CHD7, CHI3L1, CHL1, CHRDL1, CNOT4, COL18A1, COL3A1,
COTL1, CP, CPA3, CPM, CSF2RB, CST1, CYP2C9, DAXX, DBN1, DEPDC1, DHDDS, DIP2C, DMD, DRC9, DST, DUSP6, ECI2, EIF5B, ELF5, ELL2, ENOPH1, ENPP2, ERAP1, ERBIN, EXOC5,
F13A1, FABP4, FABP5, FCER1A, FCGR2A, FEN1, FERMT2, FKBP5, FOLR1, FSCN1, GABRP, GATM, GC, GLUD2, GNAI1, GNAL, GPC3, GPM6B, GPRC5B, GRB14, GRIA2, HAT1, HMGCS2, HP, HS3ST1,
ID4, IFI27, IFI6, IFIT1, IFRD2, ISG15, ITGA6, ITGB4, ITPR2, ITPRID2, KIF14, KIF20A, KLF6, KLF9, LASP1, LPL, LRIG1, LYZ, MAOB, MAP2K6, MAP3K5, MFAP2, MFAP3L, MGP, MLLT11,
MME, MSN, MT1E, MT1F, MT1G, MT1H, MT1HL1, MT1M, MT1X, MX1, MYLK, NCAPG, NEFH, NES, NFATC1, NFIB, NID1, NLGN4X, NMI, NNMT, NPDC1, NPL, NR2F6, OXTR, PALMD,
PBX1, PDZD2, PDZK1, PIR, PLAAT3, PLCG2, PLEKHB1, PLK1, PLPP1, PLPPR1, PLTP, PMP2, PODXL, POSTN, PPOX, PPP1R14B, PPP3CA, PRKCA, PSAT1, PSCA, PTPRN2, PTPRZ1, PUF60, PWP1, PXDC1,
QKI, RAB13, RARRES1, RASA4, RBBP8, RBMS1, RBP1, RELB, RGCC, RHOBTB1, RNASE1, RPL39L, S100B, SAC3D1, SCGB1D2, SCGB2A1, SCGB2A2, SCUBE2, SCYL2, SDC3, SEC14L2, SELENBP1, SELENOP, SERPINA3, SERPINF1,
SERPINH1, SERPINI1, SLC22A4, SLC4A4, SMC1A, SNX10, SORBS1, SOSTDC1, SPINK1, SPON2, SRC, SRGN, SRI, SSB, ST6GAL1, ST6GALNAC4, SV2C, SYNM, TBC1D1, TBL1XR1, TF, TFPI, TGFBR2, TGFBR3, TIMP4,
TM4SF4, TMEM47, TNFSF10, TNNT1, TPBG, TRPS1, TTR, TUBB2A, TUBB3, UAP1, UBE2C, UBR5, UCK2, UCP2, UGDH, UGT2B28, UPF2, ZEB1, ZFP36L1, ZNF586, ZSCAN18

Down-regulated or lower (246):
HOXB13 STAR PALLD KRT13 LPAR6 LDB2 PCNA CNIH4 KAZN KRT24 RDH11 ITGAL ETHE1 GPRC5A SPTSSA NPTX2 NDUFA3 SOCS1 TG GALNT6 NDUFB4 CDH1 CHMP4A CEACAM7 HLA-DQA1
CAMK2N1 S100A7 NUPR1 RGS4 NR0B1 CRABP1 GJA1 NKX3-1 SCNN1A ERG28 PRSS3 ADA PRSS8 CYCS ZBED2 COLEC11 PHLDA2 MTUS1 MAPK13 PGAM1 CASP10 CARHSP1 LGALS3BP PGD SPRR1B
ATP6V1B2 NUDT9 SESN1 TBX2 MSMO1 S100A12 SERINC5 IL1RN PDGFRL FBXO34 TRIB3 CCN5 CLCA2 ITGAM RAB25 CTNND1 GULP1 LGALS2 NRN1 CCL20 TNFSF4 PYCARD RHCG SCML1 NPY
NMU WDR26 IARS2 SLC12A8 LY96 RAD23B TNFAIP3 DSTN GTPBP8 CXCL1 JAG1 OLFM4 COXFA4L2 RNF167 FNBP1 FOSL2 CD55 VSNL1 IGFBP5 EXT1 KRT16 COCH INHBA CEACAM6 POLR2I
HOPX LCN2 IL2RG DNTT GREM1 COX6B1 DSP SLC31A2 LRRC17 CRYBG1 SPINK2 FGR SERPINB2 VLDLR GOT1 ATP5MF PI3 OPN3 RAB5IF ASS1 EPHA4 LYPD3 CLEC2B ETS2 CREM
MDH2 HEG1 KLK13 DSE SPRR2B NDP STAC GPX3 UPP1 G3BP1 COXFA4 IL18 ENC1 NBL1 SMCO4 PLAC8 ALOX5AP HSD17B12 TIGAR SV2A GAPDH HIGD2A S100A8 C7 DLD
RPS5 SH3YL1 TCF21 RNF144A GCH1 SLC31A1 LTA4H AKR1B1 KRT6A FGFBP1 ALDH2 PDLIM2 GSTA4 SAT1 HDGFL3 POLR2L ZNF277 RRAGD ATP6V0E1 LY6D SCEL CD7 IKZF1 ADM CEACAM5
G6PD ACAT2 PMEPA1 NSG1 FXYD2 GDF15 PRPF4 MICU2 ZNF750 CLIC5 CAMP MMP9 SMPDL3A SLURP1 IGFBP2 CD46 ATP6V1F CES2 PDZK1IP1 RFK IKBKE SC5D S100A9 HK2 KYNU
NID2 CEMIP CSGALNACT1 ITGAE ARPC5 ARHGEF18 NPTN GSPT2 OAZ1 CDKN1A IL6 SCML2 ITK S100A14 PRUNE2 PCLO GSTP1 NCKAP1L ST6GALNAC5 ITGB2 CD9 CD3E TGM1 AKAP11 ALDH3A2
MAL AKR1B10 NDUFV1 RFTN1 IL13RA2 TREM1 BEX4 LGALS3 IL32 ZDHHC6 SPRR1A CSTA SHB KLK3 RPL36 CLDN7 CST6 TOR1AIP1 SIRPA LSP1 GHITM
